LJP009 A375 24H-ZM-447439-3.33
Homo sapiens, Enrichr library LINCS L1000 Chem Pert

Set type: genes differentially expressed after treatment with a drug or compound
Resource: https://clue.io/

Up-regulated or higher (36):
- COX7A2 (cytochrome c oxidase subunit 7A2)
- DRAM1 (DNA damage regulated autophagy modulator 1)
- SESN1 (sestrin 1)
- LMO3 (LIM domain only 3)
- AZGP1 (alpha-2-glycoprotein 1, zinc-binding)
- NQO1 (NAD(P)H quinone dehydrogenase 1)
- CDKN1A (cyclin dependent kinase inhibitor 1A)
- MYO6 (myosin VI)
- SLC26A2 (solute carrier family 26 member 2)
- H2BC12 (H2B clustered histone 12)
- ACSL1 (acyl-CoA synthetase long chain family member 1)
- H2AC6 (H2A clustered histone 6)
- FEZ1 (fasciculation and elongation protein zeta 1)
- MVP (major vault protein)
- CLCN3 (Cl-/H+ antiporter 3)
- SFTPC (surfactant protein C)
- BTG2 (BTG anti-proliferation factor 2)
- CYFIP2 (cytoplasmic FMR1 interacting protein 2)
- ADD3 (adducin 3)
- TRIM22 (tripartite motif containing 22)
- TNFRSF10B (TNF receptor superfamily member 10b)
- TFAP2A (transcription factor AP-2 alpha)
- TPP1 (tripeptidyl peptidase 1)
- DUSP4 (dual specificity phosphatase 4)
- MICALL1 (MICAL like 1)
- EMP1 (epithelial membrane protein 1)
- CES1 (carboxylesterase 1)
- ID1 (inhibitor of DNA binding 1)
- DDB2 (damage specific DNA binding protein 2)
- FAS (Fas cell surface death receptor)
- TOB1 (transducer of ERBB2, 1)
- SPRED2 (sprouty related EVH1 domain containing 2)
- PHLDA3 (pleckstrin homology like domain family A member 3)
- RPS27L (ribosomal protein S27 like)
- ZMAT3 (zinc finger matrin-type 3)
- FDXR (ferredoxin reductase)

Down-regulated or lower (40):
CDKN2A TACSTD2 S100A9 VDAC1 SDC1 KIT POLE2 SERPING1 PI3 PODXL RARRES1 CXCL5 FGF9 MCM5 PROM1 CRISPLD2 EPHA3 VCAM1 ADAMTS1 ZNF274 KCTD12 PRMT1 S100A7 COL6A2 DEPTOR
SRD5A1 REG3A REG1A COL1A2 SLC12A7 USP1 CXCL6 DCN MAN1A1 GRWD1 TPM4 FBXO21 CLPX MSH6 COL6A1
